Organism: Homo sapiens
Source: Harmonizome dataset Tahoe Therapeutics Tahoe 100M Perturbation Atlas
Set type: drug perturbation
Association: gene-drug perturbation associations by differential expression of gene following drug perturbation
Measurement: gene expression by RNA-seq

Increased expression (100):
MYCN, PABPC1, VCL, SPTBN1, FAM13A, FMN1, MYH9, HSP90AB1, UBR5, AKAP12, EXT1, DST, HNRNPU, TRIB2, DSCAM, SEPTIN9, HNRNPA1, WAC, ZMIZ1, HIVEP2, DDIT4, NCOR2, PPP1R15A, MSI2, TPM1,
NFE2L1, PSD3, HSPA8, ERRFI1, PDLIM5, SOX9, LAMC1, SLITRK6, RBPJ, RNF213, EIF3A, SET, HSP90AA1, ITPRID2, ZSWIM6, STK38L, DNAJC5, SPAG9, HELZ, APLP2, MEIS2, ARRDC3, GPBP1, HNRNPA2B1, KMT2C,
NPAS2, PTPRM, CADM1, VMP1, HMGB2, CDPF1, G3BP2, KMT2E, RNF145, FERMT2, PHLDA1, TLE4, VGF, FAM107B, DTNA, LRRC59, STARD4, MED13, VEGFA, PPFIBP1, HIF1A, PFKFB3, COL3A1, IGSF9B, MKI67,
NR4A3, MEMO1, ARHGAP9, CDK14, BHLHE40, EEF2, PRKAR1A, TNIP1, YY1AP1, TPM3, YTHDC1, RB1CC1, PPM1D, HILPDA, PPP1R9B, ADD1, ITGB1, FRMD6, KIRREL1, SOD2, BRD2, SAFB, HNRNPDL, COPA, ACTN4

Decreased expression (100):
GAPDH, RPL23, IGF2, SYT1, RPLP1, RPL35A, PTMA, RPS6, ACTG1, RPL38, GULP1, RPS24, RPL34, TMSB10, RPL12, FTL, TPT1, DDX1, EIF1, MBD5, BPTF, LINGO2, VIM, H3-3B, RPL31,
COL1A1, TMTC2, GARS1, RPL32, HSPA5, RPL37A, MAP1B, RPS19, RPL36, RPS23, DLC1, RPLP2, NUCKS1, B2M, RPL27, RPLP0, SCN9A, KPNB1, RPS3, RPS27A, S100A9, TOMM20, S100A6, RPS5, LRFN5,
PCDH9, RPS21, IER3, VDAC1, RPL28, RPL18, AP3B1, RPL9, RPL11, CEMIP, ATRNL1, RPS12, RPS11, LSAMP, RPS29, RPL37, NME2, RPL26, HAND2, ATRX, ADGRB3, ANXA2, RPL30, TAF1D, RPS8,
RPS4X, RPS14, RPL7A, RPS13, IFI16, PPP1CC, BCAS3, PTPRK, STXBP5, STC1, RPS16, ZBTB20, UQCRB, LGALS1, SOS1, PHF14, KLF6, SLC25A36, PTPRD, RPL5, POU2F1, UBB, RPS15, TBX2, TENT5A

Gene set: Carbamazepine_CHP-212
Carbamazepine perturbation in CHP-212 cell line (Tahoe Therapeutics)
